FOXO1 (DataSet_03_094)
Homo sapiens, KnockTF

Method: differential expression after knockdown or knockout of a transcription factor or cofactor; direction is not given

Most changed genes, in the source's order (500):
HTR3A, CEACAM1, RAG2, TLR10, MAPK10, PDE3B, BEST3, NPPA, MAD2L1, CXCR4, CXCR5, ORC1, PECAM1, FCER2, NAPSB, FGD2, WDR17, CXCL16, MACC1, ZNF860, NR1D2, EDEM1, CD86, GDAP1, ITGB7,
KCNA3, SLAMF6, ATP6V0D1, RUMY2, SOX4, BANK1, SP140, MYB, CYTH4, HEY2, SLC16A4, CD27, CPEB4, SP110, NCF1, STAP1, ADAM19, UHMK1, SLAMF1, DAZL, BTBD3, CCNE2, NCAPD2, ZNF804A, NUP58,
DOCK10, GLIPR1, DEPDC1, SNORA2A, SAMHD1, BUB1, PTGS1, TP53INP1, RANBP9, CARMIL1, CENPI, POLH, ACP3, HLA-DQA1, PPP3CA, SHISA3, PTPN6, CD82, RFC1, ORC6, FRRS1, TLR9, FGR, RAD51AP1, MME,
SMYD2, FADS1, IL12RB1, TLR6, ZDHHC21, TLR1, E2F8, MIR155HG, RACGAP1, C14orf39, BIN2, HSDL1, GLYATL2, MAN1A1, PEA15, GAPT, GNAL, LY86, RALGPS2, HCST, TBC1D9, SLA, ITGAL, MAPK6, ELL3,
CYSLTR1, RGS16, NUCB2, BCL2A1, FCER1G, FOXN4, CLEC17A, OSBPL10, NEIL3, EFTUD2, HLA-DMB, MID1IP1, MIR181B1, KIF20A, TRIM8, HJURP, ARL5B, CCNB2, SMPD3, TMEM71, MKI67, GRN, RMND5A, ESPL1, HIVEP2,
SNAI2, CCDC146, SP100, IL10RA, DLGAP5, PCGF5, SEMA4A, KLHL5, SASH3, C16orf54, ZNF814, MT2A, SEL1L3, PLEK, SNORD116-21, CBX6, MS4A1, TMEM145, MT1X, TAPBP, PSAT1, ELAPOR1, DYNLRB1, TRAF3IP3, AURKB,
ACY3, PITPNM2, CDC6, KLHL15, C11orf24, IKZF2, PRKAR2B, ASPM, CNR2, SHCBP1, GAS2L3, SERTAD2, RAD51, CHN2, CCL4L2, CDCA3, ATAD2, PBK, DENND5B, CHCHD10, CDC25C, TUBB2B, CDC7, S100Z, EIF2AK2,
MPEG1, LIMK1, TJP2, SPAG5, CCDC92, MYBPC2, UBE2T, RTKN2, FCGR2B, PLBD1, RIMKLB, GNS, LY6E, SIGLEC10, POLD4, KLHL2, SPTBN1, GJC1, ABCA11P, TMEM229B, C18orf54, FIBP, ATP6V0A1, KNL1, MCM2,
CCND3, GINS2, SLC44A1, ZNF101, NCF4, POLQ, CDC25A, LYST, ZNF594, CKAP2L, CTSZ, DAPK1, HLA-DQA2, DUSP22, KIF15, MDC1, CCNB1, ASF1B, MIR186, CD52, TPMT, PTPRC, RAPGEF2, SLC7A7, KIF14,
LMLN, SYNGR2, CDC45, TMED4, PLK4, WDHD1, KIFC1, VPREB1, LIG4, SGO2, BUB1B, SLC7A11, HMMR, RIMS3, TNS3, CDCA7, NCAPD3, PRKCD, FOXM1, CYBB, CEP170, ABCA6, DENND2D, CEP152, MYO5A,
PNKD, PGAM1, CEP135, ZDHHC23, DHCR7, GMFG, TDP1, FAM111B, NUF2, BHLHE40, CSGALNACT2, ANLN, ROBO1, PTPRJ, ADNP2, ARHGEF3, ATAD5, CDCA5, MFSD1, CAND1, ZNF117, RPS4Y1, TOP2A, PLEKHB2, HMGB2,
PCBD2, RGS1, MTHFR, PIM1, NEK2, NCAPH, CHMP2B, H3C7, S100A4, HLA-DPB1, PACS1, MSH5, HIVEP3, RBM47, SP140L, ESCO2, KNTC1, UNC13B, NAPSA, DTL, SIDT2, MCM10, PARN, RASSF2, WDFY4,
C9orf85, CD37, TRIB2, CENPA, DIAPH3, PRKD2, CCDC47, INCENP, KREMEN1, IDH2, STIL, TTK, H2BC15, ARID2, TREML2, TYMS, TIFA, CDK1, ATXN1, PRICKLE1, AIM2, POU2F2, MEF2C, HPS4, FGD5,
DEPDC1B, TMBIM1, OXR1, ZWINT, CEP97, PLD4, CPAP, LY9, STS, MFSD6, RGS2, CTSS, TAPT1, MCM6, MSN, CENPF, TACC3, VAV2, PTAFR, CTNNAL1, CHAF1B, ULBP3, CHEK1, VNN2, CASP8,
RAB43, FBXO5, SLC2A6, GTSE1, PLEKHF2, SLC41A2, RC3H2, CCDC112, ARHGAP11B, TMEM184B, ADGRD1, CFAP47, DAPP1, IRF4, EXOC6B, HSD17B10, MASTL, YWHAE, NDC80, PGAM4, STAMBPL1, EDN1, NEK3, APOBEC3B, LRRK2,
TGFBR1, PITPNB, SESTD1, KIF4A, RTTN, SEPHS1, PDE12, CLSPN, DBNL, ERCC1, ZDBF2, CILK1, TNFSF9, CDCA2, IQGAP3, DCLRE1B, TARS3, ERGIC2, CSF2RB, NSF, RASAL3, DGKH, HLA-DPA1, LAX1, HSPA13,
SS18, SLC15A3, LEPROTL1, FCHSD2, IDS, PTPN22, CDT1, PLOD1, MSL2, FAM3C, TLE4, KIAA1958, ZNF780B, EXO1, LYPLAL1, CCNA2, SLC25A32, TECPR2, CKS1B, FANCG, FMNL3, TBC1D22A, OGG1, TPX2, TTYH3,
UBE2C, PLXNB2, PIK3CG, YPEL1, IL23A, CPNE5, DTYMK, MAML3, VAV1, ZNF558, SAT1, AAK1, EME1, POFUT4, LGALS1, C4orf46, LAMC1, METAP1D, VPS26B, GLA, HMGB3, ADAM32, STX7, SLC4A7, EIF4EBP2,
NEMP1, RAD54B, MPV17, TNFRSF13C, GPT2, MAP4K1, RAD54L, TNFRSF10D, MAN1A2, SAMD9L, SFXN2, RFTN1, BTBD10, SLC30A4, FMNL2, TFCP2, BTK, NRP2, RUNDC3A, SNORD75, TRMT1, TNFRSF14, TUBA1A, LIMA1, ECE1,
CDCA8, HLA-DRB1, GABRG2, PLCB2, CENPN, GPC2, CTH, VLDLR, ADCY7, CRIPAK, KIR3DX1, PANX1, NCOA5, TRIP13, GCNT1, BBS9, BTF3L4, SLC44A5, FANCI, ZNF367, EPB41L5, ANKRD28, AMPD3, KRTAP10-7, LMCD1
